Organism: Homo sapiens
Source: Enrichr library LINCS L1000 Chem Pert
Set type: genes differentially expressed after treatment with a drug or compound
Resource: https://clue.io/

Up-regulated or higher (89):
- BMP10 (bone morphogenetic protein 10)
- RFX1 (regulatory factor X1)
- NUSAP1 (nucleolar and spindle associated protein 1)
- NTRK2 (neurotrophic receptor tyrosine kinase 2)
- FAH (fumarylacetoacetate hydrolase)
- ABCE1 (ATP binding cassette subfamily E member 1)
- SLC22A1 (solute carrier family 22 member 1)
- ITGB5 (integrin subunit beta 5)
- DAP (death associated protein)
- ATG4B (autophagy related 4B cysteine peptidase)
- RPL31 (ribosomal protein L31)
- ZW10 (zw10 kinetochore protein)
- CPSF4 (cleavage and polyadenylation specific factor 4)
- MELK (maternal embryonic leucine zipper kinase)
- SLC66A2 (solute carrier family 66 member 2)
- IGHM (immunoglobulin heavy constant mu)
- UBE3B (ubiquitin protein ligase E3B)
- PPP1R14B (protein phosphatase 1 regulatory inhibitor subunit 14B)
- SLC38A7 (solute carrier family 38 member 7)
- DICER1 (dicer 1, ribonuclease III)
- CACNA1I (calcium voltage-gated channel subunit alpha1 I)
- KLHL21 (kelch like family member 21)
- RFPL2 (ret finger protein like 2)
- HUS1 (HUS1 checkpoint clamp component)
- ARIH1 (ariadne RBR E3 ubiquitin protein ligase 1)
- HNF4G (hepatocyte nuclear factor 4 gamma)
- PPAN (peter pan homolog)
- CD44 (CD44 molecule (IN blood group))
- PLSCR2 (phospholipid scramblase 2)
- CD40 (CD40 molecule)
- NREP (neuronal regeneration related protein)
- PREPL (prolyl endopeptidase like)
- XPNPEP1 (X-prolyl aminopeptidase 1)
- SLC38A6 (solute carrier family 38 member 6)
- OTOF (otoferlin)
- TRPM3 (transient receptor potential cation channel subfamily M member 3)
- SLC30A10 (solute carrier family 30 member 10)
- FAM131B (family with sequence similarity 131 member B)
- ANKRD10 (ankyrin repeat domain 10)
- SRPK3 (SRSF protein kinase 3)
- RITA1 (RBPJ interacting and tubulin associated 1)
- SLC27A3 (solute carrier family 27 member 3)
- CEP104 (centrosomal protein 104)
- PODXL (podocalyxin like)
- TJAP1 (tight junction associated protein 1)
- HSP90B1 (heat shock protein 90 beta family member 1)
- BSPRY (B-box and SPRY domain containing)
- CEACAM7 (CEA cell adhesion molecule 7)
- FNBP1 (formin binding protein 1)
- CDK4 (cyclin dependent kinase 4)
- AQP1 (aquaporin 1 (Colton blood group))
- ALDH3A2 (aldehyde dehydrogenase 3 family member A2)
- GUCA1B (guanylate cyclase activator 1B)
- ATP6V0E1 (ATPase H+ transporting V0 subunit e1)
- PHGDH (phosphoglycerate dehydrogenase)
- PLS3 (plastin 3)
- SLC29A1 (solute carrier family 29 member 1 (Augustine blood group))
- ASRGL1 (asparaginase and isoaspartyl peptidase 1)
- AICDA (activation induced cytidine deaminase)
- HSPH1 (heat shock protein family H (Hsp110) member 1)
- RBM48 (RNA binding motif protein 48)
- RFC2 (replication factor C subunit 2)
- CALU (calumenin)
- KXD1 (KxDL motif containing 1)
- UTP14A (UTP14A small subunit processome component)
- APBA1 (amyloid beta precursor protein binding family A member 1)
- CORO1A (coronin 1A)
- ZNF586 (zinc finger protein 586)
- PLP1 (proteolipid protein 1)
- PLXNB1 (plexin B1)
- CNGB3 (cyclic nucleotide gated channel subunit beta 3)
- HOMER2 (homer scaffold protein 2)
- RIMS2 (regulating synaptic membrane exocytosis 2)
- NOX4 (NADPH oxidase 4)
- SH3BP5 (SH3 domain binding protein 5)
- PAX8 (paired box 8)
- RNASEH2A (ribonuclease H2 subunit A)
- BBX (BBX high mobility group box domain containing)
- CYSLTR2 (cysteinyl leukotriene receptor 2)
- PTK2B (protein tyrosine kinase 2 beta)
- DMWD (DM1 locus, WD repeat containing)
- STIMATE (STIM activating enhancer)
- PRX (periaxin)
- ANKRD36BP2 (ankyrin repeat domain 36B pseudogene 2)
- TMEM258 (transmembrane protein 258)
- CCL25 (C-C motif chemokine ligand 25)
- EOLA1 (endothelium and lymphocyte associated ASCH domain 1)
- YIPF1 (Yip1 domain family member 1)
- TOMM70 (translocase of outer mitochondrial membrane 70)

Down-regulated or lower (63):
- ABI2 (abl interactor 2)
- ADAM28 (ADAM metallopeptidase domain 28)
- ADCY2 (adenylate cyclase 2)
- ADCY9 (adenylate cyclase 9)
- ADH5 (alcohol dehydrogenase 5 (class III), chi polypeptide)
- AK2 (adenylate kinase 2)
- ALDH6A1 (aldehyde dehydrogenase 6 family member A1)
- ALDH7A1 (aldehyde dehydrogenase 7 family member A1)
- AREG (amphiregulin)
- ARHGAP33 (Rho GTPase activating protein 33)
- ARID5B (AT-rich interaction domain 5B)
- ASMT (acetylserotonin O-methyltransferase)
- ATP6V0A1 (ATPase H+ transporting V0 subunit a1)
- BHLHE40 (basic helix-loop-helix family member e40)
- BLMH (bleomycin hydrolase)
- BMP7 (bone morphogenetic protein 7)
- BNIP3L (BCL2 interacting protein 3 like)
- CA4 (carbonic anhydrase 4)
- CACNB1 (calcium voltage-gated channel auxiliary subunit beta 1)
- CARMIL1 (capping protein regulator and myosin 1 linker 1)
- CBX8 (chromobox 8)
- CCDC33 (coiled-coil domain containing 33)
- CCDC40 (coiled-coil domain 40 molecular ruler complex subunit)
- CCL18 (C-C motif chemokine ligand 18)
- CCL5 (C-C motif chemokine ligand 5)
- CD3E (CD3 epsilon subunit of T-cell receptor complex)
- CLDN7 (claudin 7)
- CLPP (caseinolytic mitochondrial matrix peptidase proteolytic subunit)
- COPB2 (coat protein complex I subunit beta 2)
- COPZ1 (coat protein complex I subunit zeta 1)
- CRCT1 (cysteine rich C-terminal 1)
- CYP2A6 (cytochrome P450 family 2 subfamily A member 6)
- DCP1A (decapping mRNA 1A)
- DCPS (decapping enzyme, scavenger)
- EHMT1 (euchromatic histone lysine methyltransferase 1)
- EPS8 (EGFR pathway substrate 8, signaling adaptor)
- EXT2 (exostosin glycosyltransferase 2)
- FBXO9 (F-box protein 9)
- FOXD2 (forkhead box D2)
- GOLPH3L (golgi phosphoprotein 3 like)
- HDAC6 (histone deacetylase 6)
- HEPH (hephaestin)
- HLA-DOA (major histocompatibility complex, class II, DO alpha)
- HUNK (hormonally up-regulated Neu-associated kinase)
- HUS1 (HUS1 checkpoint clamp component)
- IDH3A (isocitrate dehydrogenase (NAD(+)) 3 catalytic subunit alpha)
- IGF1R (insulin like growth factor 1 receptor)
- IKBKB (inhibitor of nuclear factor kappa B kinase subunit beta)
- ITCH (itchy E3 ubiquitin protein ligase)
- KDELR2 (KDEL endoplasmic reticulum protein retention receptor 2)
- LINC00652 (long independently transcribed non-coding RNA 652)
- NPAS2 (neuronal PAS domain protein 2)
- NR3C1 (nuclear receptor subfamily 3 group C member 1)
- NR3C2 (nuclear receptor subfamily 3 group C member 2)
- P2RY14 (purinergic receptor P2Y14)
- PCLAF (PCNA clamp associated factor)
- PHKB (phosphorylase kinase regulatory subunit beta)
- PLEKHH3 (pleckstrin homology, MyTH4 and FERM domain containing H3)
- PPIE (peptidylprolyl isomerase E)
- SPAG7 (sperm associated antigen 7)
- TEAD3 (TEA domain transcription factor 3)
- TNFRSF21 (TNF receptor superfamily member 21)
- TOX4 (TOX high mobility group box family member 4)

Gene list: CPC005 HCC515 6H-bntx maleate-10.0
